Gene list: RG-4733
Species: Homo sapiens
Database: Enrichr library LINCS L1000 Chem Pert Consensus Sigs
Set type: genes differentially expressed after treatment with a drug or compound
Resource: https://maayanlab.cloud/sigcom-lincs/#/Download

Up-regulated or higher (246):
ITGA3, RERE, SULT1A1, TNFSF13, QPCT, FADS1, SLC67A1, SLC23A2, CCNB2, ELANE, SNX5, ANPEP, SMPD1, CXADR, TMX4, KRT19, HPGD, PLXNB2, SMARCC2, KYNU, ALDH1A1, WWOX, AGAP1, COMT, CHMP4A,
LRIG1, CRISP3, CFB, LMO3, SGSM2, FGG, TMT1A, LSS, LTF, OBSL1, KRT8, HLA-B, DHCR24, DCT, GPD1L, A2M, MET, HLA-C, ALDH5A1, SIDT2, ERBB3, SOX11, TBC1D8, DPP8, ETFB,
TPCN1, DNAJA3, EPS8, SCNN1A, FBLN1, MLPH, CLU, ALOX5, OLFM4, NUMA1, MS4A3, FADS2, PACSIN2, TSPYL5, DNAJC12, PTPRM, SERPINA1, CTSH, EPCAM, CFI, FASN, STAT1, MYO5C, KDM5D, HACD1,
USP7, SCARA3, GPNMB, PGD, IGSF3, LY6E, CYP4B1, SLC38A10, ZNF91, RPS4Y1, RXRA, RRM2, IGFBP1, AFP, TACSTD2, CPM, PYGB, TRIM44, L1CAM, AKAP1, TAX1BP3, ACP2, CYBA, TNS3, SMARCA2,
DTX4, SLC35E2B, GPER1, MGAT4B, GREB1, BCAP31, TGOLN2, PUF60, MECP2, ABCC3, USP11, DLG5, DLK1, AKR1C2, PBX1, OGFOD3, LAPTM4B, PPL, ANXA3, EPHX1, ITM2A, FOLR1, HLA-F, CXCL9, G6PD,
HLF, PEG10, HNRNPU, FOXO4, PI4KA, FEN1, CEACAM6, BEX4, GANAB, USP9X, WFDC2, DHCR7, MAMLD1, NASP, MAVS, SHROOM2, DHTKD1, SCD, NBEA, DDX17, PDGFC, NDRG3, DMXL2, SELENBP1, DKK1,
SLC6A14, HMGB3, KMT5B, SORT1, ABCB6, MAGEA6, SPTSSA, TSPAN4, SEMA3C, SYNE2, MAOA, MRTFB, TBL1X, SLC39A4, CPA3, AKR1C3, PHACTR2, ZNF638, CITED2, COBL, CHMP6, TULP4, POU2AF1, NINL, MAN2A1,
FN1, PLAAT4, ACADVL, PCNA, KRT18, NCOA2, APOC1, FGFR2, PRG2, MAPK13, ZHX2, SMC1A, RBPMS, CAMK2N1, IRS2, GABRE, ADGRG2, SPINT2, FTH1, DHDDS, ACACA, MLH1, ZMYND8, EIF1AY, CELSR2,
ADCY1, CDH1, DGAT1, PRR15L, GLDC, GULP1, NAV2, CTSA, GNAS, PCP4, USP13, AHSG, ZCCHC14, SALL2, ZNF331, TNFSF10, ITPR3, HGSNAT, NADK, ST6GAL1, MAGEA3, IL1R1, HACD3, HHEX, NEDD4L,
COLEC12, PDE4D, IARS2, ATP9A, SREBF1, HELLS, LGALS3BP, PCGF2, CADPS2, FXYD3, KIF11, FUCA1, PRUNE2, CP, STEAP3, MPHOSPH8, KCNS3, MCM2, RAB38, AKR1C1, GPI

Down-regulated or lower (242):
ACTA2, ADA, ADAM12, ADAMTS5, ADM, ADO, AK2, ALDH1A3, AMDHD2, AMMECR1, ANO1, AP1S1, APBB2, APOLD1, AQP1, ASNSD1, ATF3, ATG3, BAALC, BATF3, CA2, CANT1, CASP2, CCN1, CD34,
CD36, CD53, CD93, CDC42, CDC42SE1, CDH5, CLDN5, CLDND1, CNN2, COL5A2, COMMD8, COQ8A, COXFA4L2, CRYAB, CSRP2, CTSZ, CXCL1, CXCL14, CXCL5, CXCL8, CYTH4, DAXX, DDX39A, DLST, DLX2,
DNM1L, DSC3, DSG1, DSG3, DSPP, DUSP7, E2F2, ECM2, EIF2S3, ELK3, ELN, ENC1, ENPEP, EPHB2, EPHB3, F12, F2R, F2RL1, F3, FABP5, FEZ1, FGF1, FGFBP1, FLT3, FOXD1,
FRZB, GAB2, GAL, GALNT6, GAPDH, GAS1, GATA6, GATM, GFPT2, GJA1, GLIPR1, GNAI1, GOLT1B, GPR37, GSTP1, HES1, HILPDA, HNRNPL, HOPX, HOXB6, HOXC6, HSPA2, HSPA4L, HSPA6, HSPB8,
ID3, IER3, IFT20, IKZF1, IL1A, IL6, INHBA, INTS13, IRF8, ISCA1, ISG20, JUNB, KLF10, KLF2, KLK6, KRAS, KRT14, KRT16, KRT17, KRT6B, LAMC2, LAMP5, LAT2, LGALS1, LGALS4,
LIPG, LPL, LRRC17, LRRC32, LRRN3, LSM5, LYPLA1, MAB21L2, MAP7, MCL1, MED21, MFAP3L, MRPL39, MSX1, MT1E, MT1X, MYRF, NDUFAF4, NEFM, NOTCH1, NOTCH3, NPM3, NUTF2, NXT2, OASL,
OLFML2B, PAK1, PALLD, PCK1, PCOLCE2, PDGFD, PDLIM3, PDPN, PF4, PFDN6, PGAM1, PGF, PI3, PIM1, PLA2G2A, PLAT, PLAU, PLSCR3, PNP, POLE2, POLR3G, PPA1, PROCR, PSMA4, RABEPK,
RAPGEF5, RASGRP2, RBM34, RBP1, RCAN1, RECQL, REG1A, REG1B, REG3A, RGS10, RGS4, RGS5, RPL36, RPP40, SACS, SCGB2A2, SCRG1, SDHAF3, SELENOW, SERPINA3, SERPINB2, SERPINB5, SERPINE1, SESN1, SFRP4,
SGCB, SHQ1, SLC2A5, SLC39A14, SLIRP, SLN, SNAI2, SNAP25, SPARCL1, SPINK2, SPRR1A, SPRR1B, SRGN, SRPRB, STK17A, TAGLN, TAGLN2, TCF4, TCTN2, TEX10, TFF1, TFF3, THBS1, THY1, TIGAR,
TIMM9, TMEM176A, TMEM38B, TMOD1, TNFAIP6, TNNT1, TPM2, TRIP10, TTYH1, TUBB2A, UGCG, UPP1, XAF1, ZNF22, ZNF277, ZNHIT1, ZYX
